Set: LJP006 HME1 3H-sorafenib-10
Species: Homo sapiens
Database: Enrichr library LINCS L1000 Chem Pert
Set type: genes differentially expressed after treatment with a drug or compound
Resource: https://clue.io/

Up-regulated or higher (114):
- ABHD11 (abhydrolase domain containing 11)
- AEBP1 (AE binding protein 1)
- AGR2 (anterior gradient 2, protein disulphide isomerase family member)
- ALCAM (activated leukocyte cell adhesion molecule)
- ANK3 (ankyrin 3)
- ARID5B (AT-rich interaction domain 5B)
- ARL4C (ARF like GTPase 4C)
- ATF3 (activating transcription factor 3)
- BHLHE40 (basic helix-loop-helix family member e40)
- CADM1 (cell adhesion molecule 1)
- CCL20 (C-C motif chemokine ligand 20)
- CCN3 (cellular communication network factor 3)
- CCND2 (cyclin D2)
- CD24 (CD24 molecule)
- CD83 (CD83 molecule)
- CDKN1C (cyclin dependent kinase inhibitor 1C)
- CFLAR (CASP8 and FADD like apoptosis regulator)
- CHAC1 (ChaC glutathione specific gamma-glutamylcyclotransferase 1)
- COL14A1 (collagen type XIV alpha 1 chain)
- CPA3 (carboxypeptidase A3)
- CSRP2 (cysteine and glycine rich protein 2)
- CXCL1 (C-X-C motif chemokine ligand 1)
- CXCL2 (C-X-C motif chemokine ligand 2)
- CXCL3 (C-X-C motif chemokine ligand 3)
- CXCL8 (C-X-C motif chemokine ligand 8)
- DDIT3 (DNA damage inducible transcript 3)
- DDIT4 (DNA damage inducible transcript 4)
- DEPP1 (DEPP autophagy regulator 1)
- DKK1 (dickkopf Wnt signaling pathway inhibitor 1)
- DKK3 (dickkopf Wnt signaling pathway inhibitor 3)
- EDN1 (endothelin 1)
- EFNA1 (ephrin A1)
- EGR1 (early growth response 1)
- EGR2 (early growth response 2)
- EPCAM (epithelial cell adhesion molecule)
- EPHA3 (EPH receptor A3)
- FABP7 (fatty acid binding protein 7)
- FBXL12 (F-box and leucine rich repeat protein 12)
- GADD45A (growth arrest and DNA damage inducible alpha)
- GADD45B (growth arrest and DNA damage inducible beta)
- GDF15 (growth differentiation factor 15)
- GEM (GTP binding protein overexpressed in skeletal muscle)
- GUCY1A1 (guanylate cyclase 1 soluble subunit alpha 1)
- GULP1 (GULP PTB domain containing engulfment adaptor 1)
- HDAC9 (histone deacetylase 9)
- HOPX (HOP homeobox)
- HSP90B1 (heat shock protein 90 beta family member 1)
- ICAM1 (intercellular adhesion molecule 1)
- ID2 (inhibitor of DNA binding 2)
- ID3 (inhibitor of DNA binding 3)
- IFRD1 (interferon related developmental regulator 1)
- IGFBP5 (insulin like growth factor binding protein 5)
- IL1B (interleukin 1 beta)
- IRF1 (interferon regulatory factor 1)
- IRS2 (insulin receptor substrate 2)
- JUN (Jun proto-oncogene, AP-1 transcription factor subunit)
- KCNJ16 (potassium inwardly rectifying channel subfamily J member 16)
- KLF6 (KLF transcription factor 6)
- LOC100499177
- LPCAT1 (lysophosphatidylcholine acyltransferase 1)
- LTF (lactotransferrin)
- MAP7 (microtubule associated protein 7)
- MGP (matrix Gla protein)
- MOXD1 (monooxygenase DBH like 1)
- NBPF10 (NBPF member 10)
- NDNF (neuron derived neurotrophic factor)
- NEAT1 (nuclear paraspeckle assembly transcript 1)
- NEBL (nebulette)
- NEDD9 (neural precursor cell expressed, developmentally down-regulated 9)
- NEFL (neurofilament light chain)
- NFATC3 (nuclear factor of activated T cells 3)
- NFIL3 (nuclear factor, interleukin 3 regulated)
- NFKBIA (NFKB inhibitor alpha)
- NIBAN1 (niban apoptosis regulator 1)
- NPR3 (natriuretic peptide receptor 3)
- NR2F2 (nuclear receptor subfamily 2 group F member 2)
- NR3C1 (nuclear receptor subfamily 3 group C member 1)
- NRCAM (neuronal cell adhesion molecule)
- NUPR1 (nuclear protein 1, transcriptional regulator)
- PALLD (palladin, cytoskeletal associated protein)
- PAM (peptidylglycine alpha-amidating monooxygenase)
- PDLIM5 (PDZ and LIM domain 5)
- PLAAT3 (phospholipase A and acyltransferase 3)
- PLPP3 (phospholipid phosphatase 3)
- PTGDS (prostaglandin D2 synthase)
- PTGER4 (prostaglandin E receptor 4)
- RAMP1 (receptor activity modifying protein 1)
- RGS1 (regulator of G protein signaling 1)
- RIPK2 (receptor interacting serine/threonine kinase 2)
- SAV1 (salvador family WW domain containing protein 1)
- SFTPA2 (surfactant protein A2)
- SIK1 (salt inducible kinase 1)
- SLC11A2 (solute carrier family 11 member 2)
- SLC2A6 (solute carrier family 2 member 6)
- SOD2 (superoxide dismutase 2)
- SORBS2 (sorbin and SH3 domain containing 2)
- SORD (sorbitol dehydrogenase)
- SOX4 (SRY-box transcription factor 4)
- SPINT2 (serine peptidase inhibitor, Kunitz type 2)
- SULF1 (sulfatase 1)
- TARP (TCR gamma alternate reading frame protein)
- TCIM (transcriptional and immune response regulator)
- TFAP2A (transcription factor AP-2 alpha)
- TLE1 (TLE family member 1, transcriptional corepressor)
- TMEM100 (transmembrane protein 100)
- TNFAIP2 (TNF alpha induced protein 2)
- TNFAIP3 (TNF alpha induced protein 3)
- TOX (thymocyte selection associated high mobility group box)
- TP53BP2 (tumor protein p53 binding protein 2)
- TSC22D1 (TSC22 domain family member 1)
- TSC22D3 (TSC22 domain family member 3)
- WFDC1 (WAP four-disulfide core domain 1)
- WSB1 (WD repeat and SOCS box containing 1)
- XBP1 (X-box binding protein 1)

Down-regulated or lower (74):
- AADAC (arylacetamide deacetylase)
- AK4 (adenylate kinase 4)
- AKR1B10 (aldo-keto reductase family 1 member B10)
- ALB (albumin)
- ANPEP (alanyl aminopeptidase, membrane)
- ASPH (aspartate beta-hydroxylase)
- ATF5 (activating transcription factor 5)
- ATP6V1B1 (ATPase H+ transporting V1 subunit B1)
- B4GALT5 (beta-1,4-galactosyltransferase 5)
- CA12 (carbonic anhydrase 12)
- CAB39 (calcium binding protein 39)
- CCNE2 (cyclin E2)
- CCNF (cyclin F)
- CD74 (CD74 molecule)
- CDC25A (cell division cycle 25A)
- CDCA4 (cell division cycle associated 4)
- CDK5R1 (cyclin dependent kinase 5 regulatory subunit 1)
- CEACAM1 (CEA cell adhesion molecule 1)
- CEACAM7 (CEA cell adhesion molecule 7)
- CEMIP2 (cell migration inducing hyaluronidase 2)
- CLCA4 (chloride channel accessory 4)
- COL6A1 (collagen type VI alpha 1 chain)
- CRABP2 (cellular retinoic acid binding protein 2)
- CST3 (cystatin C)
- CSTA (cystatin A)
- CTSG (cathepsin G)
- CTSZ (cathepsin Z)
- DEFB1 (defensin beta 1)
- DHRS9 (dehydrogenase/reductase 9)
- DIPK1A (divergent protein kinase domain 1A)
- EIF5A (eukaryotic translation initiation factor 5A)
- FABP1 (fatty acid binding protein 1)
- FASTKD5 (FASTK mitochondrial RNA regulator 5)
- FKBP1A (FKBP prolyl isomerase 1A)
- FZD7 (frizzled class receptor 7)
- GAS1 (growth arrest specific 1)
- GCLM (glutamate-cysteine ligase modifier subunit)
- GLIPR1 (GLI pathogenesis related 1)
- GNA11 (G protein subunit alpha 11)
- GNG11 (G protein subunit gamma 11)
- GOLT1B (golgi transport 1B)
- HMOX1 (heme oxygenase 1)
- HNMT (histamine N-methyltransferase)
- HSPH1 (heat shock protein family H (Hsp110) member 1)
- IFITM2 (interferon induced transmembrane protein 2)
- ITGA6 (integrin subunit alpha 6)
- ITGB1BP1 (integrin subunit beta 1 binding protein 1)
- KRT14 (keratin 14)
- KRT23 (keratin 23)
- KRT5 (keratin 5)
- KRT6B (keratin 6B)
- MAT2A (methionine adenosyltransferase 2A)
- MYC (MYC proto-oncogene, bHLH transcription factor)
- NID1 (nidogen 1)
- NQO1 (NAD(P)H quinone dehydrogenase 1)
- NSG1 (neuronal vesicle trafficking associated 1)
- OLFM4 (olfactomedin 4)
- PCK1 (phosphoenolpyruvate carboxykinase 1)
- PI3 (peptidase inhibitor 3)
- PRKCD (protein kinase C delta)
- RNASE1 (ribonuclease A family member 1, pancreatic)
- S100A8 (S100 calcium binding protein A8)
- S100A9 (S100 calcium binding protein A9)
- SCGB1D2 (secretoglobin family 1D member 2)
- SCGB2A2 (secretoglobin family 2A member 2)
- SELENOP (selenoprotein P)
- SFRP1 (secreted frizzled related protein 1)
- SLPI (secretory leukocyte peptidase inhibitor)
- SMAD3 (SMAD family member 3)
- SRGN (serglycin)
- STEAP1 (STEAP family member 1)
- THBS1 (thrombospondin 1)
- UAP1 (UDP-N-acetylglucosamine pyrophosphorylase 1)
- XIST (X inactive specific transcript)
